Change Eyes P0 Rng140 GSE141842 1
Mus musculus, Enrichr library RNAseq Automatic GEO Signatures Mouse

Study: GSE141842
Set type: genes differentially expressed between conditions of a GEO RNA-seq study

Up-regulated or higher (250):
A2m Agpat1 Ahcy Aldoa Amz2 Ankrd40 Arhgef25 Ass1 Atp5f1d Atp5f1e Atp5if1 Atp5mc2 Atp5mf Atp5mg Atp5mj Atp6-ps Atp6v1f Atxn10 Bckdk Bfsp1 Bfsp2 Bgn Birc7 Bloc1s1 Bnip3
Bnip3l Btg2 Cadm3 Capn3 Casp7 Ccnb2 Ccng1 Ccni Cdk4 Cdk5 Cela1 Chtf8 Ciao2a Ckb Cnpy2 Cox4i2 Cox7c Cox8a Coxfa4l2 Crygf Crygn Csrp2 Dapl1 Ddit4 Dnai4
Dnase2b Dynll1 Dynlrb1 Dynlt1b E130114P18Rik Eef1b2 Eef1g Eif3i Eif5b Eno1 Fabp5 Fabp7 Fam162a Fgf15 Fgfrl1 Fmod Ftl1 Gabarap Galk1 Gid4 Gje1 Gm14295 Gm14325 Gm28438 Gm28661
Gm29216 Gnb3 Gng5 Gngt2 Gpc2 Gpi1 Gpx1 Gpx4 Gpx8 Gstp1 H1f0 H1f1 H1f3 H2bc11 H2bc13 H3c11 H3c4 H4c14 H4c2 Hax1 Hes5 Hexb Higd1a Higd2a Hkdc1
Hsd17b10 Igfbp2 Itgb5 Josd2 Kera Khdrbs3 Knstrn Krcc1 Nrl Lctl Ldha Lenep Lim2 Mab21l1 Map2k1 Mea1 Med21 Metrn Mgarp Micos13 Mif Mix23 Mpnd Mrpl30 Mrpl42
Mrps21 Mrps33 mt-Co3 Ndufa13 Ndufa6 Neurod1 Neurod4 Neurog2 Nicn1 Nop10 Nr2e3 Nt5dc2 Nxph4 Opn1sw Ost4 P4ha1 Pafah1b3 Pcmtd1 Pcp4 Pdc Pdk1 Pfdn5 Pfkl Pgam1 Pgam2
Pgap2 Pgk1 Pgls Pgm2 Pla2g7 Plekhb1 Pnrc2 Ppp1r11 Ppp1r1a Ppp1r3c Praf2 Prelid1 Prelp Prmt2 Prph2 Psma5 Pts Rbbp9 Rbis Rcn1 Rhbdl3 Rnd2 Rnf180 Rom1 Rpl10-ps3
Rpl10a Rpl12 Rpl14 Rpl22 Rpl22l1 Rpl23a Rpl26 Rpl27-ps3 Rpl28 Rpl28-ps1 Rpl34 Rpl35 Rpl36 Rpl36a-ps2 Rpl37 Rpl37rt Rpl39 Rpl9 Rplp1 Rps10 Rps12-ps3 Rps15 Rps19 Rps20 Rps21
Rps23-ps1 Rps25-ps1 Rps28 Rps4x Rps6 Rps7 Rps8 Rps9 Rrm2 Sapcd1 Selenow Serping1 Shmt2 Slc16a3 Slc2a1 Smim10l1 Snx3 Sord Spice1 Sptssa Stk39 Stx16 Tdrkh Tex2 Tle5
Tmem256 Tmem260 Tmsb10 Tmsb4x Tomm7 Tpi1 Tppp3 Tpt1-ps3 Trpm1 Ttc8 Ttyh1 Tuba1c Tvp23b Ufsp2 Unc119 Uqcc2 Uqcr11 Uqcrb Vegfa Washc3 Wbp1 Xbp1 Zfp808 Zfp932 Zscan26

Down-regulated or lower (250):
2610005L07Rik, A630010A05Rik, Abca1, Adarb1, Adgrb1, Aen, Afg2a, Ager, Alkbh8, Alpk3, Ankrd11, Ankrd52, Apc2, Arid4a, Arl4a, Arvcf, Asb14, Atad5, Atg14, Atp13a3, Atp1b4, Atp2a1, Atp2b1, Atpaf1, Atrx,
Bahcc1, Baz1a, Baz1b, Bms1, Brsk2, C2cd5, C77370, Cabin1, Carmil1, Casq2, Castor2, Cdt1, Celsr1, Celsr2, Celsr3, Cep152, Chka, Cirbp, Cluh, Cnksr2, Cnnm3, Col4a4, Col7a1, Coro7, Cpsf1,
Crnkl1, Crtc3, Cry1, Ctdspl2, Cwc22, Cwc27, Cxxc1, D5Ertd579e, Ddx51, Dennd4a, Dgkh, Dhx15, Dhx36, Dhx38, Dicer1, Dip2b, Dnah17, Dock11, Dock3, Dock6, Dop1a, Dync2h1, Dzip1l, Ebna1bp2, Edc4,
Ehbp1l1, Eif4g3, Elovl2, Elp6, Hlf, Epb41l4b, Erdr1x, Exoc1, Fkbp15, Fkbp5, Fosl2, Gab2, Gcn1, Gle1, Glyr1, Gm21034, Gpatch8, Gsdme, Gtf3c1, Hcfc1, Hif1an, Hira, Hps3, Ice1, Il17rd,
Incenp, Jag2, Jakmip2, Jmy, Kalrn, Kdm5a, Kifc1, Klf9, Klhl20, Kmt2b, Las1l, Lcor, Ldlr, Lemd3, Lhx4, Lmo2, Lonp1, LTO1, Map3k9, Mapk6, Mbd1, Mcm3ap, Meaf6, Med12, Mettl25,
Mnt, Mrtfb, Mtmr10, Mvp, Mybpc1, Myh3, Myh8, Myo18a, Myo18b, Ndor1, Neb, Nek2, Nfasc, Nfrkb, Nkd2, Nktr, Nol6, Nr1d1, Sf1, Nup155, Nup160, Nup210, Nup214, Nup88, Obscn,
Odf2, Oga, Ophn1, Pcdhga3, Pcsk2, Pde12, Per1, Per2, Phykpl, Plec, Polr3a, Polr3f, Ppfia4, Prkce, Proser1, Prr3, Psmd3, Pstpip1, Ptpn23, Qtman, Rab14, Rapgef1, Rbm15b, Rbm28, Relch,
Reps1, Rev3l, Rexo1, Rhbdf1, Rlim, Rnf40, Rptor, Rtf1, Safb, Samd4b, Sart1, Sart3, Sbno2, Scaf4, Scd4, Scn3a, Setd1a, Setd1b, Sgk1, Shank3, Sidt2, Sik1, Slc20a1, Slc23a2, Slc4a7,
Slc9a8, Smc5, Snapc4, Snrnp200, Srek1, Srgap1, Supt6, Tapt1, Tatdn2, Tbk1, Tecpr1, Tef, Thrap3, Tiam1, Timeless, Timm17a, Timm29, Tle1, Tma16, Tmem131l, Traf6, Trim35, Trim9, Trip11, Trmt1,
Trp53inp1, Ube2i, Ubp1, Ubr3, Ubtf, Ulk1, Upf1, Usp36, Usp49, Utp20, Vps33a, Vps4b, Wdr33, Zbtb16, Zc3h18, Zfp212, Pex1, Zfp282, Zfp398, Zfp618, Zfp655, Zfp777, Zfp992, Zswim8, Zzef1
